Organism: Homo sapiens
Source: Enrichr library LINCS L1000 Chem Pert
Set type: genes differentially expressed after treatment with a drug or compound
Resource: https://clue.io/

Up-regulated or higher (4):
- ACTB (actin beta)
- GOLGA1 (golgin A1)
- ITPR1 (inositol 1,4,5-trisphosphate receptor type 1)
- AMDHD2 (amidohydrolase domain containing 2)

Down-regulated or lower (5):
- ASS1 (argininosuccinate synthase 1)
- ASPH (aspartate beta-hydroxylase)
- DUSP6 (dual specificity phosphatase 6)
- HLA-DMA (major histocompatibility complex, class II, DM alpha)
- IFNA2 (interferon alpha 2)

Gene set: CPC009 PC3 6H-BRD-K18724229-10.0
